Organism: Homo sapiens
Source: Harmonizome dataset LINCS L1000 CMAP Signatures of Differentially Expressed Genes for Small Molecules
Set type: small molecule perturbation
Association: gene-small molecule associations by differential expression of gene following small molecule perturbation
Measurement: gene expression by L1000 assay

Increased expression (38):
AMD1 AREG ARMCX1 CSRP1 CXCL9 DUSP4 DUSP5 ELP1 ERG ETS2 FHL1 GPM6B HSPA13 IGKC IL2RG JAG1 LRP4 LTF MAP1B MAPKAPK2 MAPT MTUS1 NKX3-1 NUP98 OLFM4
PCP4 PDE4B PLAT PRPF4 RAP1GAP2 SERPINB5 SIK1 SOX9 SPEN TBX3 TFF1 TGM4 XBP1

Decreased expression (15):
- 1060P11.3
- DEFB1 (defensin beta 1)
- HMGCS1 (3-hydroxy-3-methylglutaryl-CoA synthase 1)
- HOXB2 (homeobox B2)
- HOXB6 (homeobox B6)
- KIF20A (kinesin family member 20A)
- LAPTM4B (lysosomal protein transmembrane 4 beta)
- MEIS1 (Meis homeobox 1)
- MSLN (mesothelin)
- MUC16 (mucin 16, cell surface associated)
- RNASE1 (ribonuclease A family member 1, pancreatic)
- RPL38 (ribosomal protein L38)
- SCD (stearoyl-CoA desaturase)
- TXNIP (thioredoxin interacting protein)
- VCAN (versican)

Gene list: BRD-A22684332_Procaterol hydrochloride_VCAP_6.0_h_10.0_um
